Set: LJP006 A375 24H-PD-173074-10
Species: Homo sapiens
Database: Enrichr library LINCS L1000 Chem Pert
Set type: genes differentially expressed after treatment with a drug or compound
Resource: https://clue.io/

Up-regulated or higher (82):
ABCC5, ACKR3, ACTA1, AHNAK2, ARF1, ARHGEF2, ASNS, ASS1, ATF3, ATF4, BEX4, BHLHE40, CD55, CEACAM6, CEBPG, CHAC1, CHMP1B, CKAP4, CST1, CTH, CXCL2, CXCL3, CYP51A1, DDIT3, DHCR24,
DHCR7, DUSP1, ETS2, FADS1, FBXO11, FDFT1, FTH1, GARS1, GDF15, GFPT1, HERPUD1, HMGCR, HMGCS1, HMOX1, HSPB8, IGFBP6, IGHM, IGKV1-5, IGKV4-1, INHBA, INSIG1, JCHAIN, KLF2, LDLR, LGR5,
ME1, MFAP5, MSMO1, MX1, NEAT1, NUPR1, PCK2, PHGDH, PLCB4, PLEKHM1, POU2AF1, PPP1R15A, PSAT1, PYCR1, QPRT, S100P, SARS1, SCD, SDC1, SIK1, SLC1A4, SLC7A11, SLC7A5, SPP1, SQLE,
SQSTM1, TRIB3, WARS1, WIPI1, XBP1, YARS1, ZFP36L1

Down-regulated or lower (35):
- A2M (alpha-2-macroglobulin)
- ADAM28 (ADAM metallopeptidase domain 28)
- ALDH1A3 (aldehyde dehydrogenase 1 family member A3)
- ATAD2 (ATPase family AAA domain containing 2)
- AZGP1 (alpha-2-glycoprotein 1, zinc-binding)
- CAV2 (caveolin 2)
- CFI (complement factor I)
- CTNNAL1 (catenin alpha like 1)
- DCN (decorin)
- DEFB1 (defensin beta 1)
- ENPP2 (ectonucleotide pyrophosphatase/phosphodiesterase 2)
- EPB41L2 (erythrocyte membrane protein band 4.1 like 2)
- FABP4 (fatty acid binding protein 4)
- GATM (glycine amidinotransferase)
- GMNN (geminin DNA replication inhibitor)
- HOXC6 (homeobox C6)
- KCTD12 (potassium channel tetramerization domain containing 12)
- KIF20A (kinesin family member 20A)
- KRT23 (keratin 23)
- LUM (lumican)
- MGP (matrix Gla protein)
- NID1 (nidogen 1)
- NUSAP1 (nucleolar and spindle associated protein 1)
- OBSL1 (obscurin like cytoskeletal adaptor 1)
- PDGFRA (platelet derived growth factor receptor alpha)
- RARRES1 (retinoic acid receptor responder 1)
- RGS2 (regulator of G protein signaling 2)
- SELENOP (selenoprotein P)
- SERPINA3 (serpin family A member 3)
- SERPINF1 (serpin family F member 1)
- SLC26A2 (solute carrier family 26 member 2)
- SOX9 (SRY-box transcription factor 9)
- TFAP2B (transcription factor AP-2 beta)
- TMEM176B (transmembrane protein 176B)
- WWTR1 (WW domain containing transcription regulator 1)
